# Ursodiol

Organism: Homo sapiens
Source: Harmonizome dataset DeepCoverMOA Drug Mechanisms of Action
Set type: drug perturbation
Association: gene-small molecule associations by differential expression of gene following small molecule perturbation
Measurement: protein expression by mass spectrometry

High expression (100):
- CKM (creatine kinase, M-type)
- RPL26 (ribosomal protein L26)
- SUMO2 (small ubiquitin like modifier 2)
- SEPTIN4 (septin 4)
- CFD (complement factor D)
- P4HA1 (prolyl 4-hydroxylase subunit alpha 1)
- SET (SET nuclear proto-oncogene)
- B2M (beta-2-microglobulin)
- PIP (prolactin induced protein)
- VMP1 (vacuole membrane protein 1)
- SLC16A3 (solute carrier family 16 member 3)
- JUND (JunD proto-oncogene, AP-1 transcription factor subunit)
- GAPDH (glyceraldehyde-3-phosphate dehydrogenase)
- RNF7 (ring finger protein 7)
- RPL31 (ribosomal protein L31)
- FLNA (filamin A)
- TNFRSF10D (TNF receptor superfamily member 10d)
- SGMS1 (sphingomyelin synthase 1)
- LASP1 (LIM and SH3 protein 1)
- ZNF503 (zinc finger protein 503)
- PA2G4 (proliferation-associated 2G4)
- PARK7 (Parkinsonism associated deglycase)
- NUDC (nuclear distribution C, dynein complex regulator)
- SRSF4 (serine and arginine rich splicing factor 4)
- RPL35A (ribosomal protein L35a)
- LRRC58 (leucine rich repeat containing 58)
- RPS10 (ribosomal protein S10)
- TTLL4 (tubulin tyrosine ligase like 4)
- CLTA (clathrin light chain A)
- RPS16 (ribosomal protein S16)
- PSMD2 (proteasome 26S subunit ubiquitin receptor, non-ATPase 2)
- STMN1 (stathmin 1)
- S100A16 (S100 calcium binding protein A16)
- RPL32 (ribosomal protein L32)
- RAB10 (RAB10, member RAS oncogene family)
- TRAP1 (TNF receptor associated protein 1)
- MYH9 (myosin heavy chain 9)
- TBL1XR1 (TBL1X/Y related 1)
- SHMT2 (serine hydroxymethyltransferase 2)
- MT-ATP6 (mitochondrially encoded ATP synthase 6)
- PGAM4 (phosphoglycerate mutase family member 4)
- JPT1 (Jupiter microtubule associated homolog 1)
- FTL (ferritin light chain)
- TMED2 (transmembrane p24 trafficking protein 2)
- ITGA6 (integrin subunit alpha 6)
- CAV2 (caveolin 2)
- WNT10B (Wnt family member 10B)
- CRELD1 (CRELD disulfide isomerase 1)
- POLE4 (DNA polymerase epsilon 4, accessory subunit)
- CFL1 (cofilin 1)
- RPF2 (ribosome production factor 2 homolog)
- DCAF12 (DDB1 and CUL4 associated factor 12)
- SRP9 (signal recognition particle 9)
- MRPL30 (mitochondrial ribosomal protein L30)
- SLC39A11 (solute carrier family 39 member 11)
- CRTC3 (CREB regulated transcription coactivator 3)
- PFN1 (profilin 1)
- P2RX4 (purinergic receptor P2X 4)
- AKAP12 (A-kinase anchoring protein 12)
- RPL7 (ribosomal protein L7)
- FBLIM1 (filamin binding LIM protein 1)
- HSCB (HscB mitochondrial iron-sulfur cluster cochaperone)
- HSP90AA1 (heat shock protein 90 alpha family class A member 1)
- ZNF430 (zinc finger protein 430)
- EZR (ezrin)
- HNRNPL (heterogeneous nuclear ribonucleoprotein L)
- BDH2 (3-hydroxybutyrate dehydrogenase 2)
- UBC (ubiquitin C)
- PLEC (plectin)
- HSPA8 (heat shock protein family A (Hsp70) member 8)
- SF3A1 (splicing factor 3a subunit 1)
- MTAP (methylthioadenosine phosphorylase)
- CCT3 (chaperonin containing TCP1 subunit 3)
- TSPAN9 (tetraspanin 9)
- MCRIP1 (MAPK regulated corepressor interacting protein 1)
- JPT2 (Jupiter microtubule associated homolog 2)
- GTF2A1 (general transcription factor IIA subunit 1)
- DOLK (dolichol kinase)
- ZNF175 (zinc finger protein 175)
- FRMPD3 (FERM and PDZ domain containing 3)
- ACTA1 (actin alpha 1, skeletal muscle)
- RPL29 (ribosomal protein L29)
- SPTAN1 (spectrin alpha, non-erythrocytic 1)
- SEPTIN9 (septin 9)
- MUC16 (mucin 16, cell surface associated)
- NONO (non-POU domain containing octamer binding)
- TRIM28 (tripartite motif containing 28)
- TMEM175 (transmembrane protein 175)
- RCN2 (reticulocalbin 2)
- PIM1 (Pim-1 proto-oncogene, serine/threonine kinase)
- UBA1 (ubiquitin like modifier activating enzyme 1)
- CYRIB (CYFIP related Rac1 interactor B)
- YWHAB (tyrosine 3-monooxygenase/tryptophan 5-monooxygenase activation protein beta)
- MADD (MAP kinase activating death domain)
- FDX1 (ferredoxin 1)
- TACSTD2 (tumor associated calcium signal transducer 2)
- TPM4 (tropomyosin 4)
- CPOX (coproporphyrinogen oxidase)
- CD81 (CD81 molecule)
- BRK1 (BRICK1 subunit of SCAR/WAVE actin nucleating complex)

Low expression (100):
- ENDOV (endonuclease V)
- BEND7 (BEN domain containing 7)
- RPGR (retinitis pigmentosa GTPase regulator)
- TMEM41B (transmembrane protein 41B)
- SEMA3F (semaphorin 3F)
- FN1 (fibronectin 1)
- PDE7A (phosphodiesterase 7A)
- N4BP3 (NEDD4 binding protein 3)
- ABHD13 (abhydrolase domain containing 13)
- ABCA7 (ATP binding cassette subfamily A member 7)
- ATP9A (ATPase phospholipid transporting 9A)
- PPP1R15B (protein phosphatase 1 regulatory subunit 15B)
- TRPM7 (transient receptor potential cation channel subfamily M member 7)
- ZBED2 (zinc finger BED-type containing 2)
- C12orf60 (chromosome 12 open reading frame 60)
- MEST (mesoderm specific transcript)
- SPIN4 (spindlin family member 4)
- ALG10B (ALG10 alpha-1,2-glucosyltransferase B)
- ALS2CL (ALS2 C-terminal like)
- ZKSCAN2 (zinc finger with KRAB and SCAN domains 2)
- MYZAP (myocardial zonula adherens protein)
- CCDC90B (coiled-coil domain containing 90B)
- ERCC6L2 (ERCC excision repair 6 like 2)
- ABTB3 (ankyrin repeat and BTB domain containing 3)
- CNTLN (centlein)
- CARD8 (caspase recruitment domain family member 8)
- PRKCH (protein kinase C eta)
- LYST (lysosomal trafficking regulator)
- SLC38A9 (solute carrier family 38 member 9)
- SLC23A2 (solute carrier family 23 member 2)
- RNFT2 (ring finger protein, transmembrane 2)
- AURKAIP1 (aurora kinase A interacting protein 1)
- MYL3 (myosin light chain 3)
- MBOAT2 (membrane bound glycerophospholipid O-acyltransferase 2)
- TM7SF3 (transmembrane 7 superfamily member 3)
- PIP5K1A (phosphatidylinositol-4-phosphate 5-kinase type 1 alpha)
- TLR3 (toll like receptor 3)
- SYNE1 (spectrin repeat containing nuclear envelope protein 1)
- ADGRV1 (adhesion G protein-coupled receptor V1)
- CISD3 (CDGSH iron sulfur domain 3)
- AFG1L (AFG1 like ATPase)
- TMEM40 (transmembrane protein 40)
- SEMA3B (semaphorin 3B)
- MARK4 (microtubule affinity regulating kinase 4)
- IRS2 (insulin receptor substrate 2)
- LPIN1 (lipin 1)
- TMEM260 (transmembrane protein 260)
- CREG1 (cellular repressor of E1A stimulated genes 1)
- RAD51D (RAD51 paralog D)
- MYH3 (myosin heavy chain 3)
- MFHAS1 (multifunctional ROCO family signaling regulator 1)
- ARID3A (AT-rich interaction domain 3A)
- TNFRSF1A (TNF receptor superfamily member 1A)
- ABHD4 (abhydrolase domain containing 4, N-acyl phospholipase B)
- SPPL3 (signal peptide peptidase like 3)
- PREX1 (phosphatidylinositol-3,4,5-trisphosphate dependent Rac exchange factor 1)
- FAM199X (family with sequence similarity 199, X-linked)
- ALDH1L1 (aldehyde dehydrogenase 1 family member L1)
- PITX1 (paired like homeodomain 1)
- PLEKHN1 (pleckstrin homology domain containing N1)
- PEX13 (peroxisomal biogenesis factor 13)
- RASGRP2 (RAS guanyl releasing protein 2)
- TOB1 (transducer of ERBB2, 1)
- AHI1 (Abelson helper integration site 1)
- SGCB (sarcoglycan beta)
- FAN1 (FANCD2 and FANCI associated nuclease 1)
- PLEKHG6 (pleckstrin homology and RhoGEF domain containing G6)
- KDELR1 (KDEL endoplasmic reticulum protein retention receptor 1)
- BDP1 (BDP1 general transcription factor IIIB subunit)
- ESYT2 (extended synaptotagmin 2)
- ST3GAL4 (ST3 beta-galactoside alpha-2,3-sialyltransferase 4)
- ZNF566 (zinc finger protein 566)
- CDC42EP2 (CDC42 effector protein 2)
- DSCAM (DS cell adhesion molecule)
- CALD1 (caldesmon 1)
- GPANK1 (G-patch domain and ankyrin repeats 1)
- PLEKHB2 (pleckstrin homology domain containing B2)
- DPYSL2 (dihydropyrimidinase like 2)
- DIPK1B (divergent protein kinase domain 1B)
- TMCO4 (transmembrane and coiled-coil domains 4)
- ERMARD (ER membrane associated RNA degradation)
- CAPN15 (calpain 15)
- FAM171A1 (family with sequence similarity 171 member A1)
- DUS4L (dihydrouridine synthase 4 like)
- OPHN1 (oligophrenin 1)
- DNAJC22 (DnaJ heat shock protein family (Hsp40) member C22)
- FAM241B (family with sequence similarity 241 member B)
- RASSF8 (Ras association domain family member 8)
- MPDU1 (mannose-P-dolichol utilization defect 1)
- MAP1LC3B2 (microtubule associated protein 1 light chain 3 beta 2)
- PAH (phenylalanine hydroxylase)
- MIEF2 (mitochondrial elongation factor 2)
- IMMP2L (inner mitochondrial membrane peptidase subunit 2)
- TTYH2 (tweety family member 2)
- MPDZ (multiple PDZ domain crumbs cell polarity complex component)
- SUCO (SUN domain containing ossification factor)
- TNFRSF21 (TNF receptor superfamily member 21)
- RHBDF1 (rhomboid 5 homolog 1)
- ABHD15 (abhydrolase domain containing 15)
- ANAPC11 (anaphase promoting complex subunit 11)

Link: https://pubchem.ncbi.nlm.nih.gov/compound/31401
